Organism: Homo sapiens
Source: Enrichr library RNAseq Automatic GEO Signatures Human
Set type: genes differentially expressed between conditions of a GEO RNA-seq study

Up-regulated or higher (250):
ABCC2, ABHD10, AC013268.3, AC090094.1, AC112229.1, ACADSB, ACSS2, ADAM10, ADAM9, ADCY3, AFG1L, AHCTF1, AIMP2, ALDH1L2, ALDOC, ALG14, ALKBH6, ANXA1, AP1S3, APBB3, APC, APOL6, ASL, ATP1B1, ATP8B3,
BCAP29, BICD2, BLVRB, BTN3A1, BTN3A2, BTN3A3, C3, C6orf62, CAPN3, CARM1, CASP3, CBR1, CBS, CBX6, CC2D1B, CCDC80, CCDC85B, CDKN2C, CEP290, CES2, CPT1A, CPT1B, CRIM1, CTDSP2, CUL7,
CYB5R1, CYP11A1, DDR2, DDX19B, DFFA, DIO2, DIXDC1, DNAH1, DPY19L3, EEA1, EIF5A2, ELL2, EME2, ETFB, ETS1, EXOC6B, FAM111A, FAM114A1, FAM120B, FAM3A, FAM3C, FBXO4, FBXO41, FGF2, FKBP10,
FNDC3B, GALE, GBA1LP, GCNT2, GDF11, GFPT1, GGT1, GK5, GMPPA, GOLGA2, GPR108, GPX8, H2AJ, HIPK1, HMMR, HOXC4, HSP90AA1, HSPB8, HYAL1, IFIH1, IFNAR1, IL1RAP, JOSD2, KAZALD1, KDM4A,
KLHL8, KPNA6, LIN7C, LMBRD2, LMLN, LYRM7, MAGI3, MANBA, MANF, MAPK6, MARCKS, MCFD2, ME1, METTL23, MICA, MICU2, MIF4GD, MIS18BP1, MOSPD2, MPI, MPV17, MSANTD3, MTMR9LP, MTR, MVB12A,
NALCN, NDUFAF3, NME1, NME1-NME2, NMRAL1, NMRK1, NQO2, NRP1, NUP54, NXPE3, OASL, OPN3, OSBPL8, OSMR, OSTM1, P2RX6, P3H1, P3H2, P3H4, P4HA1, PAN2, PCSK1, PCYOX1L, PCYT1A, PDE3A,
PDE3B, PHTF1, PIMREG, PLD1, PLOD2, PMP22, PNP, PNPO, POC1B, POLR3G, POMGNT1, PPA2, PPARG, PPDPFL, PPM1K, PPP1R12A, PRNP, PSAT1, PSMD10, PTMS, PYCR1, QPRT, RAB24, RELL2, REX1BD,
RHPN1, RIDA, RNF11, RNF215, RP11-1223D19.5, RRBP1, SAFB, SCPEP1, SEC24A, SEC24D, SERPINH1, SESN3, SFN, SGMS2, SIL1, SLAIN2, SLC10A3, SLC11A2, SLC1A1, SLC1A5, SLC25A24, SLC2A1, SLC35D1, SLC39A13, SLFN5,
SNX13, SPARCL1, SPIRE1, SRBD1, SRF, SRGN, SSR2, SUCLG2, SWI5, TADA3, TBC1D5, TBL1X, TCAF1, TENT5C, TKFC, TMED8, TMX4, TNFSF13, TNPO3, TNS2, TPK1, TRAK2, TRIM16L, TRIM34, TRIP11,
TRIQK, TTLL3, TUT7, TVP23B, TYMP, TYW3, UBE2D1, UBE2M, UHMK1, UNC13A, USP32, USP40, VCL, VEZT, VPS28, WDR54, WDR55, XIAP, XPC, XPNPEP3, ZBTB41, ZFP91, ZNF395, ZNF76, ZSWIM5

Down-regulated or lower (250):
FANCL, MGLL, RIN2, ANKRD33B, JOSD1, SNX25, KRT16, CRYAB, C1orf198, PXYLP1, LATS2, EVL, TUSC2, S100P, FAM13B, HSPB7, ABL2, GPAM, HIF1AN, NUP133, KYAT1, RPIA, KLHL36, NDUFAF7, ETNK2,
HSF2BP, THSD4, KCND3, ATP6V0A2, KDM7A, FABP3, RAD1, GPR161, ARHGDIB, AKT2, CRIP2, RASL10B, LYPD3, PIGA, PIM1, SYCP2, FBXO21, CRB2, GDPD5, COQ8A, STAB1, NDRG1, TNFRSF21, NUAK1, TRIM29,
METRNL, USP36, PHLDB3, OTUD3, LY6D, SERTAD4, CARD10, ING4, ACKR3, SYDE1, DSEL, SPR, KLHL24, RAB11FIP2, FHL2, ITPR1, HBP1, HECA, AMOTL1, PAWR, GPR176, LAMA1, KRT80, TIMM17A, MAP3K9,
NR4A3, GPRC5A, KRT8P42, ZBED10P, BMP6, IL18, PLXNA2, HERPUD2, SLC2A3, PAG1, PTEN, SPTLC2, FADS3, PGM5, PRR5L, CSF1R, CHML, MAP3K1, TNFAIP8, REPS1, MCF2L, CREG2, WNT7B, BMP2, ERCC6,
SLC45A4, FHIP2A, STOX1, TAC3, JMY, AMER1, ME3, PSEN1, MARCKSL1, ANKH, ALPP, TMC6, LRRC8A, CTD-2124B8.2, ADNP2, PM20D2, TMEM52B, NEDD4L, ZMIZ2, FBXO32, DNAJC15, PIAS4, OSBP2, SLC12A3, JARID2,
TTC5, RP5-891H21.5, PIK3C2B, MISP, DPH3, CGA, SAMD4A, SLCO3A1, RDH10, DMD, TES, GLCCI1, STON2, ANXA8, SPTB, ATXN10, ZNF124, ARHGEF16, ISG20, MAFK, GABARAPL1, EIF4A3, FOLR1, MAP1B, PSG4,
SBNO1, OLR1, CCN5, PGAP6, OGA, OLFM1, PUDP, NUBPL, LLGL2, PLXNB1, VWA5A, GFOD3P, PHLDB2, TGM1, TNNC1, BLM, RAPGEF2, KIF26A, FA2H, THBS1, TNXB, POLG2, FSTL3, TCIM, SYDE2,
HNRNPA0, KIFAP3, DCAF16, SV2B, KIF21B, CAV1, UGCG, MN1, CNNM2, DAB2, TERT, SLC12A6, PTPRJ, ZBTB10, CRLF3, DUSP4, NRG2, RTL10, CYP24A1, GPCPD1, FGFR3, LRATD2, SMIM13, MCAM, CLDN12,
SMYD5, VIPR2, ARHGAP32, DUSP9, SIRT1, NUP160, FNDC3A, KLHL15, LRRC42, TM4SF1, TUBB2A, IFNGR1, PLEKHA8P1, HSPA1A, CHMP1B, KRT13, DAPP1, SLC44A2, ADARB1, RETREG1, REPS2, MAFA, CASP9, HDAC5, FHL1,
CES3, ANO2, ADGRD1, PDE2A, TINAGL1, CPEB4, ALPI, ADGRA3, NKD2, GDA, DCHS1, MOB3B, LMO7, TGFBR3, RIF1, KRT17, SPOCK1, MFAP5, UBIAD1, MFHAS1, TBKBP1, VWF, CDC42SE2, CENPK, MET

Set: Uridylation Tut4 Tut7 Marks GSE59626 1
Study: GSE59626
